# A549 BUSULFAN 10NM 24H

Organism: Homo sapiens
Source: Enrichr library Sciplex Drug Perturbation Signatures 2025
Set type: genes differentially expressed after treatment with a drug or compound
Resource: https://jaspar.elixir.no/

Up-regulated or higher (500):
HNRNPR, ROBO1, KRT81, LIMCH1, API5, CFDP1, NUDCD3, SMAP1, KCTD1, ABHD17B, BORCS5, RTTN, RPL23A, MYL6, VKORC1L1, SSR4, METTL9, SMARCE1, AKR1C3, CCT3, NCOA3, PFN1, PTP4A2, FADS2, PRRC2C,
VDAC1, DNAJC3, GCLC, BSG, WDR27, RC3H1, PA2G4, CACNA2D1, AHCTF1, CDC27, MARCHF7, HNRNPUL1, COBLL1, GRSF1, DPYSL2, XPO1, KCNQ5, RPRD1A, COXFA4, ACACA, USP7, TIMM10, LPP, PRPF40B, RPL11,
LAMA4, ARHGAP18, WNK1, CYBC1, KIF14, GART, ERBIN, KTN1, NRDC, HSP90AA1, HLCS, NDST1, SLC38A1, SMIM44, DHX33, PLCE1, ABLIM1, TSPO, HMGA1, WDR89, SMAD5, AKR1B10, MYO5A, CEP128, AVL9,
RTN4, RPL13A, DHX15, PKM, XPO4, MAN2A1, DHRS7B, WAPL, PTPN12, ELMO1, PARD3, PCNP, CALD1, NHSL1, ANKRD11, GPX2, UGDH, TMCC1, CAND1, DYNC1H1, CHSY1, TMEM123, GNA13, HNRNPF, LAMB1,
RPL31, USP3, CLINT1, NCOR2, SPINT2, ANKMY1, FAM161A, RHOC, USP37, SLC7A5, CALR, STRN3, ENAH, ASPM, XPR1, RPS6, TTC33, SMC4, SUMO2, MYO1E, LRPPRC, CDC42BPA, RRP1B, NUP155, CCND3,
RAB10, KRT8, SMG5, ELF3, TMEM164, LITAF, EPDR1, CD2AP, PEG10, SHCBP1, SNRPA, TCF12, HUWE1, SMC5, MRPS11, TUFM, CREBBP, RREB1, FTL, SLC38A10, LAMP2, ARRB1, RICTOR, RPL18, E2F3,
POLR1D, IDE, ATAD2, GSK3B, PROCR, ZNRF3, H3-3B, FBXL18, HNRNPA1, DHDDS, SOCS6, AKR1C1, ANXA2, ZFYVE9, CEACAM6, FBXO17, PACC1, COA1, P3H1, SFMBT1, TBC1D4, ANXA1, CTSB, ASIC2, TPM4,
RBM25, NAA38, STIP1, HSPA8, TCOF1, POFUT1, BTBD1, KIF18A, SAMD4B, CLIP2, EIF3I, DNMBP, MAST2, CHD8, GNAS, UBE2R2, CUL3, PCGF6, IQGAP2, CASP8, VDAC2, PPP1R9A, EPB41L2, GSTP1, MAP2K2,
ERRFI1, LRIF1, PRKAR2A, TAF15, GCLM, NFAT5, ZNF106, TYW1, NRCAM, QTMAN, SLC9A2, PAFAH1B1, ALDH3A1, UTP14C, NUP98, GAPDH, VAV3, HACD3, SETD7, PERP, DCBLD2, RPS4X, CTCF, TJP3, SELENOI,
VCL, MPZL1, RPUSD3, DGKD, NFKBIA, WDR70, EGFR, PTTG1IP, PRDX4, AKAP10, MAP3K9, PIBF1, SUMO1, RDH11, ZNFX1, NFIA, UBAC2, ROCK2, HIBCH, KPNA1, CENPX, ABHD12, HERC4, MLEC, IGF2R,
TMEM41B, EIF3H, PCBP2, ALDH1A1, PM20D1, TAF1D, CHORDC1, SCAMP3, PCYOX1, SLTM, ACER3, ARID2, BICD1, PPP6R3, PNN, FXR1, LIMS1, PARD3B, MAP7, PLEKHB2, PCSK5, ZNF609, HIVEP3, FLNB, PHF21A,
MRPS18B, ORAI2, MAD1L1, CHUK, CPA6, MMP28, GULP1, SMG9, FANCC, MAPKAP1, STIM2, NPLOC4, CDKL5, LEO1, DIS3L2, MYO10, NME7, HM13, CDK13, TKT, TAX1BP1, HNRNPA2B1, GTF2H3, GNB1, UBB,
ATP5F1B, MACROH2A1, XRCC6, KATNBL1, ATP1B3, HDGF, PSEN1, ANKRD17, SLC39A14, MKI67, ARHGAP35, DSTN, PACSIN2, ANXA7, SERINC3, CENPI, ASAP1, YAP1, PPP2R2A, SLC25A5, PRKDC, TUBB, KMT2C, CUEDC1, PRPSAP2,
GLI2, LEMD2, PCDHB16, CYRIB, CEBPZ, SEPTIN9, MEGF9, YWHAB, CCND1, MICAL3, WDR45, FAT1, COL5A2, CPEB3, RBM47, SLC35D4, EVA1C, DCP1A, SLC7A11, CRTAP, SFT2D2, LARP1, KPNA2, RHOT1, PMEPA1,
MACF1, SFSWAP, BIRC6, EREG, MARCKS, EIF2AK1, NFE2L2, TERF2, ABHD2, SCD, UTP14A, PHPT1, PRRC2B, ATP5F1A, ZNF260, OSMR, DNMT1, FTH1, IRF2BPL, FLNA, DCBLD1, SRBD1, CNOT1, CLTC, TGM2,
DNAJB1, MICU1, EIF4G3, BASP1, SPNS1, GNS, SEMA4G, PPARG, HIF1A, RPL27A, CELSR2, USP34, CPNE1, THOC2, IP6K2, PRICKLE1, RFX3, VIM, YES1, AREG, HEATR5B, DEGS1, TEAD1, LHFPL2, AGFG1,
MGST1, SLC25A21, POLR2L, SUCLA2, NAMPT, CCT2, CERS2, ACOT9, MYOF, B3GNT2, DNAJA1, SYT1, GPS1, RPL12, NR6A1, UBE2N, DIAPH1, ASCC3, DENND1A, PPFIA1, FGF13, PTPRM, NUCKS1, PPP2R1A, ATP2B1,
GPC1, B4GALT5, NIPBL, TMPO, NDUFS1, PSMD11, LDLR, CLASP2, USP24, LARP4, AMIGO2, CEMIP2, NPM1, RIOX2, SLC2A6, IMMP2L, KCMF1, RARS2, HCFC1, KARS1, ENO1, HSDL2, SFMBT2, FRS2, EIF3B,
ARHGAP17, CCNY, FCHO2, TPM3, MUSK, SLC16A5, EZH2, SIPA1L3, NRF1, RABGAP1L, EXOC7, AREL1, STAT1, FBXO21, CYTH1, UBTF, UVRAG, POLR1B, ADAR, EPAS1, RASAL2, CCNI, SCAPER, CAPRIN1, CEP85,
LMAN2, HSPBP1, FRK, FXYD5, HFE, BRCC3, ATP2C1, EZR, DDX52, ZCCHC14, STIL, SRSF1, RPS16, RRBP1, ARL4C, CENPE, BCL2L1, RNASE12, NOL10, FAM13A, TRAPPC9, HSP90AB1, ANAPC10, CCNJL, UBA2

Down-regulated or lower (500):
AAK1 AARS1 ABCC2 ABCC3 ABCC4 ABTB3 ACAD10 ACBD6 ADCY9 ADGRA3 ADGRE5 AGR2 AHI1 AKAP13 AKR1C2 AKT3 ALCAM ALDH7A1 ALS2 ANKIB1 ANKRD10 ANKRD44 ANP32B ANTXR1 APP
APTX ARHGAP12 ARHGAP26 ARHGAP5 ARHGEF28 ARIH1 ARL15 ARL8B ARPC2 ASCC2 ATE1 ATF7IP ATN1 ATRAID ATRX ATXN2 AXL BAIAP2L1 BCAS3 BCL9L BICC1 BMPR1A BMPR1B BMPR2 BPTF
BRAF BRCA1 BRD4 BRIP1 C1S CACNG8 CADM2 CALM2 CAMK1D CAPNS1 CAPZA2 CARD8 CASC3 CASK CBX5 CCDC12 CDK19 CELF1 CENPF CENPK CEP85L CERS6 CFH CHRNA5 CHST11
CLIC4 CLNS1A CLU CMIP CMTM8 CNNM2 CNTN1 CNTNAP3B COG5 COL4A5 CP CPPED1 CRIM1 CRLF3 CRLS1 CRTAC1 CRTC3 CSGALNACT1 CSNK2A2 CTSD CUX1 CYB5B CYP24A1 DAPK1 DAPK2
DCUN1D4 DDX17 DDX46 DENND4A DERA DGKH DIAPH2 DIAPH3 DIP2B DLGAP4 DNAAF9 DNAH14 DNM1 DNMT3A DOCK5 DROSHA ECE1 EFNA5 EHBP1 EHMT1 EIF2A EIF3K ELF2 ELOF1 EML4
ENOSF1 EPS8 ERC1 ERC2 EXOC6 EXT1 FA2H FAF1 FAM107B FAM222B FBXL20 FCGBP FER FGA FGB FGFR1 FHIT FLOT2 FN1 FNDC3B FOCAD FOSL1 FOXP1 FRMD3 FSTL4
FYCO1 GABRB3 GALNT11 GALNT15 GARNL3 GATAD2B GLG1 GMDS GOLGA4 GOLGA8B GOLM1 GOT2 GPATCH8 GPCPD1 GPRC5A HDAC8 HERC1 HILPDA HIP1 HKDC1 HMGCS1 HPCAL1 ICE2 ID1 IER3
IGFBP3 IKBKB IPO7 IQSEC2 ITFG2 ITGA3 ITSN1 ITSN2 JAK1 JMJD1C KANSL1 KCNT2 KDM5B KHDC4 KIFC3 KLF3 KLHL22 KLHL5 KMT5B LAMA5 LATS1 LIMD1 LIPH LOC112694756 LPGAT1
LRMDA LRP5 LRRFIP2 LSM14A LSM8 LTAP1 LTBP1 LUZP1 LYN MACROD2 MAGED1 MAP3K20 MAPK6 MARK3 MATN2 MBD5 MDM2 MED13L MED29 MEF2A MELK METTL16 MFSD8 MIB1 MIDEAS
MKLN1 MLLT10 MLPH MPHOSPH9 MPRIP MSI2 MSN MTPN MUC5AC MUC5B MYLK MYO15B MYO1B MYO1D N4BP2L2 NAP1L1 NAP1L4 NBEAL1 NDEL1 NF1 NFATC2IP NINL NIPSNAP2 NOCT NOL11
NPEPPS NQO1 NR2C1 NRG1 NRP1 NSD2 NSMCE2 NT5C2 NUCB2 OGA OPHN1 OSBPL3 P4HB PABPC1 PAN3 PAPPA PAQR5 PARN PARP4 PCDH9 PCED1B PCM1 PCNA PCNX2 PDE3A
PDE4D PDE7A PDE8A PDE8B PDIA3 PDK4 PDLIM5 PDXK PDZD8 PHF14 PHIP PHLDB2 PHTF1 PIGF PIGU PKP4 PLCB1 PLCB4 PLEKHH2 POLK POM121 POT1 PPM1B PPP1R12A PPP1R12B
PPP1R13B PRAG1 PRDX1 PREPL PRICKLE2 PRKCA PRKCE PRR12 PSD3 PSME4 PTER PTGES2 PTGR1 PTK2 PTMS PTPN3 PTPN4 PTPRF PTPRJ PUS7 RAB11FIP1 RAB11FIP3 RAB35 RABEP1 RACK1
RAI14 RARB RB1 RB1CC1 RBM14-RBM4 RBM39 RBM6 RBPMS RCC2 RDH10 RDX RFX7 RGS17 RHOBTB1 RHOF RHPN2 RIN2 RIOK3 RNF115 RNF19A RNF213 RO60 RORA RPAP2 RPL15
RPL18A RPL19 RPL23 RPL3 RPL37 RPL39 RPLP0 RPLP2 RPS14 RPS19 RPS21 RPS8 RPS9 SARAF SBF2 SBNO1 SCARB1 SCMH1 SCN9A SDCCAG8 SERF2 SERINC1 SERINC5 SETBP1 SFTPA2
SFXN1 SFXN5 SH3D19 SH3KBP1 SHANK2 SINHCAF SKIC3 SKP1 SLC12A2 SLC20A2 SLC22A3 SLC25A37 SLC2A3 SLC35F3 SLC38A2 SLC39A11 SLC9A7 SLX4IP SMAD2 SMAD3 SMARCB1 SMG1 SMG6 SND1 SNTB2
SPAG9 SPIDR SPPL2A SQSTM1 SRC SRRM2 ST6GAL2 ST8SIA4 STAT5B STAU2 STK39 SUMF1 SUPT6H SYNCRIP SYNGAP1 TACC2 TAF1 TAF1B TANC1 TANK TAOK3 TBC1D22A TBL1X TBX18 TCF20
TCF7L2 TENT2 TEX10 TFAP2A TFDP2 TFPI TGOLN2 THADA THRB THSD4 THSD7A TJP1 TMEM156 TMEM267 TMEM59 TMEM65 TMOD3 TNFRSF10B TNFRSF1A TNPO1 TNRC18 TNRC6A TNRC6B TNS3 TP53BP1
TP63 TPM1 TPX2 TRAP1 TRAPPC10 TRIM33 TRIO TTC1 TTC28 TXNDC12 TXNRD1 UACA UBE2D2 UBE2H UBE2Q2 UBE4B UBR3 UBR5 UCHL1 UCK2 UEVLD UNC93B1 UNK USP15 USP36
VPS54 VPS8 WAC WDR44 WDR82 WIPF1 WWOX WWP1 WWTR1 XRCC5 XRN2 YWHAG ZBTB20 ZC3H12C ZC3H14 ZFAND3 ZFHX3 ZKSCAN1 ZMYM2 ZNF292 ZNF532 ZNF638 ZNF644 ZRANB3 ZSWIM5
